MAST2 knockdown 96h HT29
Homo sapiens, Enrichr library L1000 Kinase and GPCR Perturbations

Set type: genes differentially expressed after knockdown, knockout, mutation or overexpression of the named gene
Resource: https://clue.io/

Up-regulated or higher (300):
NPPB N4BP2L1 HNF1A HS3ST3B1 RAD21L1 FLJ20712 OPRK1 IL22 SIRT4 GPATCH4 CATR1 GPR50 RPL18 SMIM2 KCNV1 DPYSL4 SPICE1 MAGEA8 EEF1G PAPOLB USP27X KCNAB3 TRPV5 LINC00474 SLCO1A2
ANKRD36BP2 GNAT1 OTUB2 INSL6 OR2W1 SUV39H1 NPPC B3GALT1 TMEM151B AOC4P ENTPD7 CCDC22 HOXB3 USP19 CYTH3 SERPINB13 FSCN2 RPAIN NIPSNAP1 GABRB3 AKIRIN2-AS1 IFNA10 IFNA2 DDX28 FTL
TAS2R7 GCM2 CNKSR2 DCAKD CCN6 MAP6D1 PRDM9 DHRS12 LIMD1 EIF3F RHEB CCDC9 MINDY2 VN1R1 TRIM48 FBXO42 NDUFAF5 PTENP1 SPATA6L ADGRF1 TLL2 GNB5 SLC6A2 OR12D2 NEU2
AGBL3 SLC19A4P PRICKLE3 MKRN3 GDNF JPH2 IFNA8 PPEF2 C14ORF56 ZNF75D WDR7 NOX3 DRD3 KRT83 APC2 LOC441204 HMG20B ATP2B3 PKD2L2 GRIN2B TAF6L BTRC LIPA HEXA-AS1 C2CD2
RPS2 IGH VPS50 PCDHGB6 AVPR1A OR3A2 PSD FAM163A RPL24 RAB3GAP1 GIPR SNTG2 SYT2 PPFIA3 RARS2 SARDH ADAMTS20 NRDE2 TMEM156 RNF208 ABCD4 KALRN LOC1720 ZNF355P FKRP
WHR1 CCDC144A BRSK2 TTTY2 SLITRK2 PDE6C P2RX7 ANO10 N4BP2L2-IT2 B3GNT4 VSX1 VPS53 RPL23AP53 LYRM1 GPC1 HNRNPA3P1 GP5 TEX41 ATXN3 ABCA12 GUCA1B STAMBPL1 MYEF2 GOLGA6A DEFB126
DHDDS ZCCHC4 ATF6B SLC25A30 OR7C1 MCF2L2 KDM5B ULBP1 FUT7 TBC1D22B CNTN5 AMELX RPS6KA6 GNL3LP1 SOX2 KLK15 LFNG ARL4D UTP18 ZNF571 MTF1 AMELY LRRC37BP1 CLCN5 NGDN
XYLB NRP2 FMO6P MROH9 GLRA1 CNNM2 TMC7 LOC100127886 ASCL2 ZNF770 VENTXP1 RARB MAGEL2 IFNA16 RIMS2 SPO11 ZNF674 PWAR5 GLP1R IGF2R MAGEB3 PAK6 FBXO4 PARP11 PTPN21
MCF2 SLC49A3 CYTH1 TCL6 F2RL3 GRM7 TNNI3K ZNF41 ZXDB ADAM20 ADAM18 EDDM3A TRIP11 ATP6AP2 OR7A17 JAK3 GNPDA1 SMU1 KNL1 SP3P CNTNAP3B ABCB8 RCE1 IST1 HCRT
SCRN3 WDR59 SUPT4H1 HBS1L HLA-DRB4 TMEM121 RPS14 OR2J2 ZFPL1 MIR600HG SSR2 TRAV8-3 RAB11FIP2 CACNA1B AAAS MFAP3L LRCH1 MSL3 BLTP3B FAM13C CYLC1 ADRA1A PCDHA2 HRK DYNC1LI2
SEMA4F PLSCR2 CAMSAP1 PLEKHH3 PCDHGA11 DLGAP2 ZBTB33 BUD31 RPL6 TRIM46 OR52A1 YIPF1 ZNF529 MAPK8IP2 CD300C TBL1Y NMBR ZNF3 KCNA4 FKBP14 MAL PPARA BUB1 SOX4 FAM32A
ZNF214 POT1 CELF3 SRF GPR63 DELEC1 PRO2012 CPVL NUP62CL IGLV6-57 IGKV1D-8 H4C13 CHRNB3 GARNL3 KDM7A MYO5A TEDAR AP4E1 CFAP43 SP4 PTPRJ PEX7 PARVB SLC5A4 KLF8

Down-regulated or lower (300):
ZSWIM1, CDCA8, CGGBP1, FANCA, GLYR1, PPY2P, MAST2, GPR32, PCDH1, CATSPERB, TOE1, MRTFA, PSME1, LARGE1, ESS2, TRPV1, CCDC40, LOC441601, CEBPB, NEUROD4, MRPS16, RPSA, HTR4, JMJD4, E2F1,
HTR1A, GABRR2, H3-4, RPL23A, ID2B, CD320, RBM34, FAM106A, THPO, SPDEF, RCVRN, ZNF839, LZTR1, CHRNA4, RPS18, SLC12A4, ACSBG2, EFCC1, CCDC70, SSTR1, GK2, ZZEF1, ERC2-IT1, RPL41, POFUT2,
VWA7, LGALS4, TBX6, RPS19, FLJ11292, MBL1P, COG7, POM121L9P, GAR1, GPR37L1, MPC2, CNDP2, TULP2, MTNAP1, TOP3A, RPL9, EPCIP, GPR135, RPL30, EXD3, SLC14A2, ADCY9, CMA1, LRRC40, CYP2A7P1,
SLC6A5, CPLANE2, RPS13, SHBG, TRAIP, SMG6, FABP5, PHLDB1, PDE12, SNRPD3, LOC100294145, GPBP1L1, ERBB2, GABRA3, S100A4, LCAT, RECQL5, CST8, TECTA, ST7L, NOVA2, DNAJA3, DRD5, USP22, ZNF142,
H2BC15, MRPL40, ESRRB, CACNG5, TPT1, ELL, SOCS7, AZGP1P1, E4F1, CADM3, GRK4, TMEM222, OSBPL7, ZNF576, SMAD6, KRTAP1-3, SPECC1L, FOXE3, IKZF1, DOT1L, NYX, CYP3A43, RUNX2, FBXO24, CMKLR2,
CEACAM21, RPP38, PARP1, H4C1, MAT2A, EPB41L4A, DAB1, PDHA2, MMP19, LIMK1, GOSR2, SYDE1, PDE6A, WDR55, PMS2P2, ACTL7B, RPGRIP1, FUBP1, LOC730227, IZUMO4, AKAP3, LOC100287387, GCGR, CHRNA6, ZNF384,
TBC1D2B, OPRM1, PRKACG, MAPK1IP1L, ZNF221, IRGC, ICMT, NAGLU, PIWIL2, DNAAF8, ADAM29, DCLRE1B, FBXW10B, MATR3, PPP1R2C, NELFA, SYNJ1, TNP2, ZW10, TCP10L, RAP1GAP, PTPRU, TMCO1, C2CD3, ZNF550,
RPS23, TOPBP1, ZBTB7C, RGS12, SLC28A2, TSSK1B, PSMC3IP, MOB1A, RPL32, ST3GAL4, RPS24, EEF1A1, SNAP29, CIITA, AVPR2, ACTL7A, RASSF8, RAD54L, SLC11A1, SLC24A2, PROC, H4C7, ZNF710, ACKR2, ESPL1,
CLCN2, MUS81, ZNF335, MYO7A, TRMT2A, RGSL1, RRP1B, LYVE1, CPLANE1, TCP10L3, SYCP1, GEMIN6, ACOT11, OPN1SW, OCM2, KLHL28, THTPA, CAPN10, CACNA1G, GCNT4, C22orf46P, MTSS2, PWP1, PKNOX1, CCDC87,
RPS4X, PLA2G2E, KCNB2, EML3, CTNNA3, UBQLN3, CRYGA, FAM3A, DSCC1, RBMXL2, ANKRD55, ZFR2, NAA10, GTSE1, RNF40, H2AP, AMBRA1, HOXD12, MYH15, SNAPC3, THAP7, CYLC2, ADH5, CENPM, TEX15,
ZCWPW1, MRPS14, TEX13A, H4C2, MAP2K7, IARS2, CREBBP, MKRN7P, ODF1, MAGEB1, GNAS, CATSPERG, SLC26A1, DRICH1, TRNAU1AP, ABCC8, ITSN1, DOCK6, KLHL11, HRH2, ONECUT2, CCR4, SLC28A1, CRK, CCHCR1,
NRL, WNT7A, CLSPN, TTLL3, GPR4, KIF25-AS1, DHX34, YME1L1, LRIT1, RPL39, SMC4, IDUA, GP6, FSTL4, SMR3A, SEMA3D, ZSCAN2, SMG7, IL10, XCR1, PTPN18, OTOF, GDF11, GLRA2, OR1D2
